PANK4
Homo sapiens, Harmonizome dataset LINCS L1000 CMAP CRISPR Knockout Consensus Signatures

pantothenate kinase 4. This gene encodes a protein belonging to the pantothenate kinase family. Pantothenate kinase is a key regulatory enzyme in the biosynthesis of coenzyme A (CoA) in bacteria and mammalian cells. It catalyzes the first committed step in the universal biosynthetic pathway leading to CoA and is itself subject to regulation through feedback inhibition by CoA. This family member is most abundant in muscle but is expressed in all tissues. [provided by RefSeq, Jul 2008] (NCBI Entrez Gene Database, 55229)

Link: https://ncbi.nlm.nih.gov/gene/55229
Set type: gene perturbation
Association: gene-gene associations by differential expression of gene A following perturbation of gene B
Measurement: gene expression by L1000 assay

Increased expression (250):
ANPEP, SPEN, SERPINA1, TSPAN8, PLXNB2, SMC1A, BEX1, SRC, NID1, DMD, DDX42, BCAT2, DPYD, MID1, DPYSL3, MET, SST, TGFBI, ACADVL, PSCA, KLK11, ETV5, CCL20, CDH2, TNS3,
REG1A, FGFR3, IFI44L, SLC7A11, SH3BP4, NCK1, SUPV3L1, TNS1, APOB, CD320, EIF5A, RPS4Y1, TM4SF1, ZCCHC14, SORD, MLF2, NPIPA1, PEG10, FBXO21, DPP4, UBR4, CADM1, PDLIM4, DNAJA3, NR2F1,
ACAA1, RERE, COL6A1, ALDH1A1, TBC1D8, PDZRN3, LGALS2, APOA2, ACP3, MCM5, RNPEP, SUN1, DUSP6, DYNC1H1, CCNB1, MPRIP, RNF167, GDF15, CTNNAL1, ALOX5, SPR, NUSAP1, KLK10, STEAP1, IFRD2,
ARID1A, TGFB1I1, ITPR3, ZBED1, DDR2, CHST2, PLXNA1, TNFAIP2, GABRE, GSTP1, REG3A, DVL1, ALB, MTUS1, LYST, STIP1, GPNMB, CCN3, SLC7A1, CACNA2D2, IRAK1, PKD1P1, PCP4, CX3CR1, AZGP1,
IGFBP2, LGALS3BP, CPB1, MEIS2, HPSE, TULP3, OBSL1, KLHDC10, PACSIN2, COPS7A, LRRC47, ADCY1, PMM2, DVL3, WNK1, APLP2, LGALS13, MTHFD1, ATP6V1B2, OXA1L, CHN2, COL6A3, ALDOB, TGOLN2, ANXA10,
EPHX1, MLPH, LEF1, PPP1R3C, H1-0, RTN1, PRPF8, MAGED1, SNRNP200, HNRNPD, HUWE1, ADARB1, LOXL2, PRSS3, NEAT1, KCND3, MAP4K4, IL1R1, LPAR6, STAG2, BRD4, HSPG2, SERPINB2, PTBP1, DHRS2,
JCAD, NUCLEOLIN, LMOD1, VDAC1, RCBTB2, MUC6, CDK5RAP3, C7, PXMP2, HAT1, MAP4K3, PRUNE2, TUG1, CLASP1, URGCP, CDC42BPB, SHOX2, DCT, APOC3, MMP1, NPY, NIBAN1, HIC2, ACOT7, BCL2L2,
ASAP1, FLNA, AHSG, TRIB2, TMEM164, WNT5A, KDM6A, ETS2, LRP5, USP9X, NCOR2, MOK, RAB17, PPL, ERC1, CRTC3, NARS1, YARS1, IRS1, EIF1AX, LY6E, SLC35E2B, SRSF1, NOC2L, GAREM1,
EFHD2, GARS1, SLC16A1, TNFRSF10B, CBX6, PLA1A, TUBG1, CCDC86, ACLY, PI4KA, FOXM1, FOXF2, NOTCH2, DKC1, SUPT16H, CAMKK2, KHNYN, FRY, CHAC1, PLOD1, FAM168B, MSX1, PIKFYVE, RANGAP1, PLS3,
AGT, SRSF11, PDE4A, MAOA, FMOD, AMOTL2, TSPAN9, IPO9, HDAC1, NECTIN3, NKX3-1, NUMA1, AGRN, OGT, IFI44, PLAT, PCGF3, PRMT5, DEPP1, COL16A1, EIF3D, PUM1, PRRC2C, USP7, SPTBN1

Decreased expression (250):
SCGB2A2, PCNA, TXNDC9, HMGCS1, SCGB1D2, DNAJC12, CYTL1, BAMBI, MAP7, KRT19, TSPAN13, TMEM45A, CSTA, GAL, NVL, AQP3, AREG, CEP15, S100A8, SERPINI1, ISG20, EPCAM, HBD, LXN, LYRM4,
ANXA6, ENPP4, MUC2, DNAJB9, CDC42, PLTP, CXCL14, SPINT2, PAPSS2, TUBA1A, CLDN8, FABP4, VAMP8, ACOT13, SLC39A8, PGAM1, STOM, HOPX, RARRES1, ANOS1, MLF1, HTATIP2, KRT20, CA12, SLPI,
GPX3, CLC, PRKAR2B, MIR22HG, FBN2, EDN3, NDUFB5, COX5A, CCN2, CXADR, RXYLT1, LINC00623, CXCL12, CD48, EFHD1, CLU, RPP40, ARPP19, FAM162A, PDE4B, JCHAIN, VTCN1, KRT7, CIAO3, ATP5MG,
GCA, CLDN7, IDI1, MGST3, H2AC6, EAF2, CRABP1, ARPC5, MAP2K6, TENT5C, KRT5, IKBKE, DYNLT1, SNHG32, TSNAX, GOLPH3L, RPS14P3, PRG2, TCTN2, CLCA1, PPIC, MFAP2, ICA1, PPBP, AQP4,
ID3, DSP, PTHLH, TOB1, PFDN5, RASSF2, YTHDF1, CDYL, SLC38A1, PDCD10, STK10, FAM107A, PTGDS, KRT17, ERMP1, LMO3, SNCA, PHYH, ACYP2, SCGB2A1, INHBA, YPEL5, PLPPR1, KRT14, NEDD9,
SPINK4, COMMD8, PIP, THBS2, SPA17, RGS10, S100A7, CTSK, MS4A12, APOD, GPR37, SLC12A2, UGT2B17, FEZ1, DDAH2, SLC17A5, THBS1, FIG4, S100A9, STX8, PLGRKT, ARMCX6, BET1, FKBP11, SPINK2,
GMFG, PLEKHF2, UXT, UGDH, NPR3, MTARC1, QRSL1, SRGN, CDS2, CHMP2B, LACTB2, MMP9, ABCG2, AP1M2, SRI, HEBP2, SCRG1, COG5, TMEM168, SPON1, S100P, PLIN1, NAMPT, PSMA7, GFAP,
DMTF1, FGB, BAALC, MYO6, AMIGO2, NDUFS4, NIT2, NDUFB6, CRIPT, LYN, GNPTAB, VLDLR, PPA2, SNRPB2, MPO, TMEM126B, CNIH4, RAB11A, CLCA4, MLLT3, CDK14, CDK2AP2, SERPINB1, ZNF107, HLA-C,
KIAA0040, CYP1A1, MSMO1, CEACAM1, DCUN1D4, BPGM, TKTL1, LAPTM4B, KRT23, WASHC3, WASHC4, SFN, RGCC, RAB29, SLC4A1, UCHL1, CAMK2N1, CCL5, CYTIP, GMFB, VWA5A, SOSTDC1, FBXL2, MAT2B, LSM1,
CD59, KRT6B, FABP7, PIN1, SERPINB6, ISCU, CYB5A, IL16, SOHLH2, RAB25, POLG2, LRRN3, NOX1, SNRPG, P2RX4, COX7A2L, PDCD4, RUBCNL, PTK6, DSTN, OLIG2, NELFE, CXCL8, PDCD2, NRGN
